Gene list: Expanding Space Runx1 Runx1T1-Mediated GSE160792 1
Species: Homo sapiens
Database: Enrichr library RNAseq Automatic GEO Signatures Human
Study: GSE160792
Set type: genes differentially expressed between conditions of a GEO RNA-seq study

Up-regulated or higher (250):
FOS, CCNG1, CD300E, FAM171A1, TBC1D30, RTL10, GNG2, CAVIN2, B3GNT5, PLEKHO1, EGFL7, BMF, ENC1, CD69, ICOSLG, PLCXD1, TGFBR2, AC255361.1, FLVCR2, SMAD6, SNAI1, AHRR, DHRS3, SVOPL, FHOD1,
PLXNB2, STYXL2, PTMA, CDKN1A, AC000078.5, ADRB1, MT-ND1, ARHGEF12, MT-ND3, AK4, RCBTB2, SIGLEC9, FAM110A, RPL22L1, GALNTL6, RGS2, CCND1, INKA1, MSX1, GATA2, ECM1, KCNJ5-AS1, UBASH3B, ELK3, ENDOD1,
IER3, JUP, IER2, ADAM12, MTRNR2L6, KLF10, YPEL4, TUBB4A, HES1, ZNF436, GNAI1, PLK3, TRIB2, MIR1915HG, IKZF2, HLA-E, CXCL8, PNKD, ICAM1, ZNF217, ANGPT1, DUSP5, MEF2C, PLIN2, CCL4,
ZFHX3, DUSP1, MTSS1, ITM2A, CD200, KLF2, CMTM3, CDC42EP3, P4HA1, CSRNP1, MOV10, RANBP2, GPRC5C, PPP1R18, CD99, CKB, CCM2, ZNF467, IER5L, NOG, PRAG1, ARHGEF3, IGFBP2, KDM7A, TET1,
LIMS1, MT-ATP6, NRXN2, TRIM24, ST18, MIDEAS, GPX1, FXYD5, ENG, HSPB1, FSCN1, ADAMTS15, AHR, DUSP6, DMWD, MT-ND4L, IFI16, SIGIRR, RP11-466H18.1, MT-ND4, MYCN, AMOTL2, RP11-777B9.5, BNIP3L, PGBD4P1,
SCN1B, CORO1B, RPS27, PAG1, EXT1, ZFP36L1, ITGA5, H4C9, CD74, H2AC18, CASS4, HMGN3, ABCB1, INA, SH3TC2, MTRNR2L1, MMP28, MTATP6P1, IGFBP4, JUNB, ITGA9, KALRN, ZNF792, SLC2A3, PLPP3,
SCUBE1, CA8, TLR6, RPL37A, TCEA3, RLF, ARRDC4, HSPA1B, MT-ND2, FURIN, TNS1, ABHD4, ELN, PROX1, SAMSN1, APOBEC3G, MXI1, ZNF469, RHOC, ATF3, SIAE, NTSR1, STMN3, HS3ST1, SLITRK5,
RIMBP3C, TRIM8, SOCS3, ZFP36, RESF1, ARC, DMPK, CD34, MTRNR2L8, CD53, NRN1, CNST, ID2, KLF6, CALHM2, CD180, MDFI, GIMAP6, DDAH2, PTPRCAP, CD99P1, JUN, CD109, USF1, LPAR1,
MTRNR2L12, ARL6IP5, DDN, CCL4L2, ARRDC3, DEPTOR, CLEC4E, PTGS2, PRDM8, ADRA2C, MT-ATP8, MT-CO2, ARID5B, TRBV28, RCBTB1, RP11-544M22.13, ABCB4, NAV1, CYTL1, MTRNR2L11, DUSP4, LILRA2, TP53I11, CCL3L3, GUCY1A1,
TBX1, IRF1, BAALC, TNF, TOX, EDIL3, LRRC8C, INHBA, SLCO4A1, SEPTIN5, KCNN4, RAB27B, MAGED2, MTND2P28, SPRY1, TSPAN7, EGR1, TXNIP, ENO2, PTK2, PFKFB4, LIMS2, SLC45A3, TRBVB, PMAIP1

Down-regulated or lower (250):
COX15, S100A8, NUCB2, CD24, CAT, RAB31, ELANE, GANC, WDR26, EDEM3, SLCO3A1, IL17RA, SERPINB10, LIN7A, ADCY7, PKM, RASGRP3, RP11-299A16.1, AZU1, SYTL1, GCA, ARHGAP24, FNBP1, CLEC12A, CAPG,
CD84, TRGJP1, MYB, ERLIN1, MGAT5, ATP8B4, SLC15A2, REXO1L1P, ARHGAP15, RAB32, P2RY2, RAB44, HGF, DSTYK, TGM3, ENTPD1, TLE4, NECTIN1, ERN1, OGG1, CLEC1B, ADGRG3, LCP1, CEACAM3, HIPK1,
SYK, SLCO4C1, SLC39A11, CILP2, HDAC4, RFX8, HSPA4L, ACTN1, TSPAN14, SESN3, SEL1L3, PSG6, PTPN22, PDE6H, GABRB1, RNASE3, GAPDHP39, ZDHHC3, DACH1, CD33, PRKCD, SEC24D, SLC31A2, AFF2, FRMD6,
PLXNB1, AC004381.8, CNIH4, REXO1L6P, TRGC2, HSH2D, STX11, ATP2B4, SLC35H1, SRPK1, DGKG, FGR, FAM107B, PDE4D, UBE2CP3, MS4A6A, FUT7, SLC51A, VSIR, RNASEH2C, NPHP4, CST7, AP5B1, RNASE2, INPP4A,
ACSM3, PIK3CB, CXCR4, LYZ, SRGN, NHSL2, ACSS3, UGT3A2, NFAM1, FUT4, GPD2, STAG3L3, SYNJ1, LRRC4, GALNT3, REXO1L8P, NFE2, CEACAM6, OR51R1P, TRGC1, SLC36A1, LAMP2, THBS4, CSF3R, TNFSF13B,
RNF144A, THBD, ADGRG5, RPS6KA1, HCK, RAP1GAP2, ARHGAP45, IMPA2, PXK, CTD-2146O16.1, BAZ1A, ENTPD7, OCRL, SLA, TFEC, ADARB1, LPO, MSRB3, FGFR1, RASSF4, PDZD8, CAPN3, MS4A3, ANXA3, NOTCH2,
STXBP5, SELPLG, ABTB2, DYSF, MYO5A, TDRD7, MED25, EBAG9P1, SLC28A3, SLC8B1, PTPN12, NCR3, DNAJC5, RASSF2, STAG3L2, ATG16L2, IGFBP7, ATP10D, CLPB, CD82, AOAH, B4GALT5, ALDH3B1, MCU, TTN,
AGTRAP, NXPE3, ADAMTS5, PALD1, ELL2, S100A9, GNRHR2P1, CEACAM4, RAB27A, IL6R, PML, TRIM14, ACSM1, EAF2, KLF7, AMPD3, C11orf97, MEGF9, ZDHHC11, CEBPE, LGALS12, C1orf162, AZI2, TENT5A, BPI,
CORO2A, SVIL, AP1S2, FLNA, CA2, PRAM1, CTSG, TNFAIP8, PSTPIP1, ZBTB16, HAL, MAN1A1, YPEL2, NKG7, ATG7, TRGJP2, PIWIL4, TOP2B, IRF8, SERPINB8, ZCCHC24, DHRS9, SIRPD, SIRPB1, PIK3R3,
FBN1, RAB5B, TSPAN32, RGS18, PRG2, PLB1, TUBA4A, C11orf21, EFNB2, KBTBD11, WIPI1, GLRX, CALR, SLC75A1, SPEF2, RASGRP2, TMEM170B, PARVG, ANKRD44, LYST, SUCO, NFIL3, GPT2, DENND1A, KANSL3
